Organism: Homo sapiens
Source: Enrichr library LINCS L1000 Chem Pert
Set type: genes differentially expressed after treatment with a drug or compound
Resource: https://clue.io/

Up-regulated or higher (20):
- ACAA2 (acetyl-CoA acyltransferase 2)
- APMAP (adipocyte plasma membrane associated protein)
- ATP5F1D (ATP synthase F1 subunit delta)
- BATF (basic leucine zipper ATF-like transcription factor)
- CAD (carbamoyl-phosphate synthetase 2, aspartate transcarbamylase, and dihydroorotase)
- CBFA2T2 (CBFA2/RUNX1 partner transcriptional co-repressor 2)
- COPZ1 (coat protein complex I subunit zeta 1)
- CPNE6 (copine 6)
- CPOX (coproporphyrinogen oxidase)
- CYCS (cytochrome c, somatic)
- DSG2 (desmoglein 2)
- HLA-DRA (major histocompatibility complex, class II, DR alpha)
- IL12A (interleukin 12A)
- LOX (lysyl oxidase)
- MIS18A (MIS18 kinetochore protein A)
- NHLRC2 (NHL repeat containing 2)
- NOTCH1 (notch receptor 1)
- NOX1 (NADPH oxidase 1)
- TSKU (tsukushi, small leucine rich proteoglycan)
- ZNHIT2 (zinc finger HIT-type containing 2)

Down-regulated or lower (12):
- DBH (dopamine beta-hydroxylase)
- GYS1 (glycogen synthase 1)
- ADAMTS7 (ADAM metallopeptidase with thrombospondin type 1 motif 7)
- EIF1AX (eukaryotic translation initiation factor 1A X-linked)
- NMT1 (N-myristoyltransferase 1)
- ADCYAP1 (adenylate cyclase activating polypeptide 1)
- CYB5B (cytochrome b5 type B)
- ERAP1 (endoplasmic reticulum aminopeptidase 1)
- CENPN (centromere protein N)
- AKAP13 (A-kinase anchoring protein 13)
- SNHG20 (small nucleolar RNA host gene 20)
- KCNJ12 (potassium inwardly rectifying channel subfamily J member 12)

Set: CPC007 VCAP 6H-jas07 003-10.0
